# GSE77005_5_v_3_satb2_mouse

Organism: Mus musculus (genes given as human orthologs)
Source: Harmonizome dataset RummaGEO Gene Perturbation Signatures
Set type: gene perturbation
Association: gene-gene perturbation associations by differential expression of genes across RNA-seq samples from NCBI GEO
Measurement: gene expression by RNA-seq

rnaseq control satb2 strain c57bl/6j /variation hippocampal ca1 region vs rnaseq knockout satb2 strain c57bl/6j /variation hippocampal ca1 region (RummaGEO, )

Increased expression (31):
ADRA2A, SLC29A4, HRK, NT5DC3, BHLHE22, CALB1, PENK, GNG7, CPLX2, PPP1R2, PGM2L1, SLC30A3, LARGE1, SLC24A3, GRIN2B, MAS1, SCIN, PLPPR4, AKAP5, ADAMTS3, DOCK4, ZBTB18, CORO7, KCTD4, CRYM,
ZNF423, NEUROD1, ARHGEF28, PLCZ1, CD36, NRIP3

Study: GSE77005
Link: https://rummageo.com/term-search?q=GSE77005
